Organism: Homo sapiens
Source: Enrichr library RummaGEO DrugPerturbations 2025
Set type: genes differentially expressed after treatment with a drug or compound
Resource: https://rummageo.com/

Up-regulated or higher (9):
NCR1, LRRTM1, PSG9, PRAME, CACNG7, MKX, ERG, SLAMF6, GIMAP4

Down-regulated or lower (8):
HBE1, OGN, KLHL4, SLC39A2, CCM2, TMEM217B, FOLR2, ZNF883

Gene set: GSE140066 2 V 1 METHOTREXATE HUMAN
Study: GSE140066
